CPC013 A375 6H-BRD-K15592317-10.0
Homo sapiens, Enrichr library LINCS L1000 Chem Pert

Set type: genes differentially expressed after treatment with a drug or compound
Resource: https://clue.io/

Up-regulated or higher (89):
H2BC4, CNPY2, SMNDC1, DGAT1, REEP4, CDC14A, CCND2, ADH5, CEP76, THAP11, CALHM2, ZNF148, CPA2, INKA2, ARHGEF3, ATP2A3, CYP2W1, DNTTIP2, MARS1, SZRD1, NSDHL, ATF4, CRBN, CDKN2D, ASMT,
CCDC59, DENR, P4HA2, JUN, COL8A2, WSB1, ELF5, RPA1, FRMPD1, EI24, CA4, CCKAR, AP1S1, ANP32A, CLEC4A, AAK1, FAM13B, ODR4, CEP104, PGGT1B, MAPK13, PKLR, CBLL1, POLE2, BTF3P11,
MAIP1, C11orf71, ABAT, C1orf116, COPS7B, CCL25, OGT, CEP290, EIF4B, HSD17B11, ITGB5, AKT1, UBE2C, PRCP, HDAC6, SNCA, GREM2, TAF1A, CHCHD7, RPAIN, NPEPL1, C2CD5, RAD50, ITCH, AP2S1,
ASRGL1, RREB1, ZNF10, CA14, PYGL, ELAC2, DYNC2LI1, EPS8L2, GRIK1, HLF, DPM2, ENTREP3, LSM14A, RECK

Down-regulated or lower (47):
ABCB6, ABCC3, ADGRE5, ADRA1A, AHNAK, AQP1, ARHGAP25, ARL4D, CD24, CEP135, CNOT6, CPNE6, CPOX, CTRB2, DHRS2, DICER1, DNPH1, DPY19L2P2, DRAM1, DYNLL1, FAM50A, FUT9, GAPDH, GP2, GPR135,
HADHA, HSPH1, IGHM, IL16, KAZN, KNOP1, MELK, NMT1, OLFML2B, PBX1, PHGDH, PMEPA1, PRR7, PTK2B, RAB3GAP2, RASGRF1, SLC66A2, TARBP1, TLK1, TNFRSF4, UBOX5, ZNF586
